Organism: Homo sapiens
Source: Enrichr library RNAseq Automatic GEO Signatures Human
Set type: genes differentially expressed between conditions of a GEO RNA-seq study

Up-regulated or higher (250):
PIGH, NMT2, FNIP1, GTF2B, EFR3B, NT5DC1, ZNF18, TPST1, SKI, MTM1, ZNF701, MINPP1, MORC3, SLC35F1, CEMIP2, TOB1, BACE1, SMPD3, PAIP2B, TESK2, CALM1, C21orf91, MAP1LC3B, TRIM23, CAMLG,
GCLC, NCOA3, FAM161B, CHCHD7, AHNAK2, ABI1, STYX, ZNF761, BAIAP2, FAM13B, DYNLL2, LTA4H, NEU1, CAPN5, TUFT1, GPATCH2L, WASHC4, RNF103, GDE1, STX5, TNFAIP1, ZNF791, TRIM62, EPB41L5, NANOS1,
OGDH, MTND2P28, SESN3, SIK2, C1orf50, GALNT10, ZNF529, KRABD5, MYO9A, LACTB, JUND, BCAP29, GSK3B, KLHL28, AP3B2, ZSWIM6, PLPP1, ELF1, HUWE1, H4C9, H2BC12, NRBP1, TST, KLF2, SUCO,
TAOK3, RYBP, TTBK2, ZBTB11, FBXO38, SESN1, EFHD1, SPTLC2, RCBTB2, CRK, TRIM4, KANSL1L, ZFAND6, ACOX1, MAP3K3, TSPYL1, ANKFY1, ELMO2, STIM2, WDR47, ZYG11B, TOR1B, SEL1L, STX7, CDKN2B,
CTNNBIP1, IBA57, SIRT1, EIF4EBP2, KLHL7, DCAF10, ARHGAP26, ZNF627, AK3, APPBP2, UXS1, POLR2A, H3-3B, TBC1D20, C6orf62, ADPRM, SORT1, UBTD2, YPEL1, ARFGAP3, PTPRA, PCYOX1, FAM220A, NHERF1, FGD6,
PDPK1, TMEM169, SUSD6, NDEL1, TECPR2, BRD10, H2BC11, PPP1R13B, LPIN2, ANKMY2, MTMR9, APBB2, DUSP14, PEAK1, H2BC5, CDKN2D, PNPLA8, ENY2, FNBP1, KDM3A, MAPKAPK2, ANKHD1-EIF4EBP3, TERF2IP, WDR26, SMIM14,
STAT3, ZNF264, ZKSCAN2, ARL15, SSTR2, KLF6, PCBP3, C9orf85, CYRIA, PDHB, RELL1, SKP1, AMACR, SPAG9, CYB5R1, SPATA7, RTF1, EVI5, RIT1, AFF4, MXD1, RRM2B, CTTNBP2NL, DAAM1, NCOA1,
RHOB, H2BC6, ARHGAP12, TMEFF2, ZXDC, RABGEF1, TRIM36, HEXIM1, HOMEZ, ERN1, DUXAP9, TLE4, DAG1, STX12, CCNYL1, ALAD, NPTXR, RWDD2A, PODXL, ZNF468, NDST2, ZNF322, ESYT2, WNK1, USP25,
TAX1BP3, BRD2, TMBIM6, PAG1, RABGAP1, GLCE, SARAF, CHST2, HELZ2, ZNF28, WIPF2, PCYOX1L, FAM120B, OCEL1, ZSCAN32, FRYL, TXNRD3, SDCBP, PNRC1, MIA3, ADI1, MKNK2, PSEN1, EPHX1, DPY19L3,
MTMR3, SCYL2, ANKRD50, ZCCHC14, PITPNA, RELCH, FRMD5, MYLIP, AMIGO3, IRF7, SESN2, JAK1, ATOSA, NFYA, INA, ACAD8, ARSK, DNAJC1, SLC35A5, SPTAN1, PDE4DIP, SERPINI1, KCTD21, CSRNP2, GOPC

Down-regulated or lower (250):
ACOT2, ADAT2, ADGRE5, ADPRH, ADRA2B, ADRA2C, AIFM2, ALKBH3, ALKBH8, APLNR, APOL2, ARHGAP22, ARHGAP23, ARHGAP31, ARHGEF10L, ARHGEF40, ATL3, ATOH8, ATXN1, BCL9, BEGAIN, BOC, C6orf132, CAB39L, CABLES1,
CALHM2, CALHM5, CAND2, CCDC86, CCDC9B, CDK5RAP2, CH17-164J11.1, CHN1, CHRM1, CHRM2, CHRNA6, CHST3, CLMP, CMKLR1, COA7, COIL, CYSLTR2, DCLRE1A, DENND11, DGKG, DKK1, DNAJC17, DTX1, DTX3L, DUSP26,
E2F2, EDNRA, ELF4, EMG1, EPAS1, ETV6, EXD2, FAM13A, FAM163A, FAM163B, FAM167A, FAM171A1, FFAR2, FGD4, FJX1, FRMD3, GABRA1, GAL3ST3, GPBAR1, GPD2, GPR162, GPR85, GPRC5C, GRAMD1B, HAS2,
HDAC9, HOXC11, HOXC4, HOXC8, HOXD3, HPDL, HR, HS3ST3A1, HSPBAP1, HTR2B, HUNK, ICAM2, IGDCC3, IGFBP3, IL12A, IL7, IRX6, ITPRIPL2, JADE2, JPH4, KAZALD1, KBTBD11, KCNJ12, KCTD15, KLF1,
L3MBTL2, LIG3, LIN28B, LINGO1, LMO3, LPAR1, LRRTM1, LYL1, MAGI1, MAML2, MANSC1, MAP7, MCHR1, MCPH1, MDFI, MECOM, METTL21A, MGAT3, MICAL2, MISO1, MMACHC, MOK, MSANTD3, MSI1, MYD88,
NAGPA, NDP, NFATC4, NFIC, NFKB1, NLE1, NRP2, NRROS, NRSN1, NUP62, NXPH1, NXPH2, NYNRIN, P2RY6, PAK1, PALMD, PAQR7, PAQR9, PARP2, PBX2, PCDH18, PCYT1B, PDE4B, PDE4D, PEAR1,
PHOX2B, PLAT, PLEKHA2, PLEKHA4, PLIN2, PLPPR5, POPDC2, PPP1R3B, PPRC1, PRIMA1, PRKCH, PRORP, PRR29, PRRT4, RAB29, RAB33A, RAB3IL1, RAD51D, RARG, RASSF5, RBMXL1, RBPMS2, RCHY1, RD3, RFLNA,
RGMA, RGS3, RIN1, RIN2, RP11-586D19.1, RTN4IP1, RTN4R, SCRT2, SEMA3A, SENP1, SH3TC1, SHANK1, SHANK2, SHISA3, SHOX2, SIRPA, SIX2, SLC16A14, SLC16A6, SLC16A9, SLC19A1, SLC22A5, SLC29A2, SLC35G1, SLC7A11,
SLITRK5, SMCO4, SNX33, SOSTDC1, SPART, SRC, SSTR1, SSTR3, STARD13, STC2, SYDE1, SYNE1, TAGLN3, TBL1XR1, TCOF1, TET1, TFAP2B, TGFBRAP1, TGIF2, TLCD3A, TLX1, TMEM100, TMEM119, TMEM132E, TMEM204,
TMEM268, TNFRSF1A, TNS1, TOMM40L, TOX, TRAC, TRIB3, TRIM47, TRIM71, TRPM6, TSPAN18, UBXN8, USP2, UTP18, VANGL2, VSTM5, WNT5B, ZFP37, ZHX2, ZMYND8, ZNF114, ZNF219, ZNF239, ZNF467, ZNF783

Gene list: Shapes Mycn Dependent Amplification GSE80153 1
Study: GSE80153
